LJP008 HCC515 24H-GSK-461364-0.12
Homo sapiens, Enrichr library LINCS L1000 Chem Pert

Set type: genes differentially expressed after treatment with a drug or compound
Resource: https://clue.io/

Up-regulated or higher (49):
PSPH, CYP1B1, PBK, TSPYL5, LSM5, MELK, TPX2, HMGN3, SOCS2, CRABP2, UBE2S, PLK1, XIST, UCHL1, DUSP1, AURKA, ADD3, ID3, MYBL1, ISLR, MMP12, BIRC5, GSTP1, RGCC, ITGBL1,
YKT6, PBX3, ZFP36L2, KIF20A, MALL, SEMA3C, TRAK2, DKK1, FOS, VEGFA, ID1, MBNL2, HDGFL3, PRAME, VTCN1, GABRP, SRC, IL7R, TMEM204, KIF14, FAM13A, KRT7, HOXC6, NEK2

Down-regulated or lower (68):
ACTG2, ADH1B, APOD, ASPN, BCL6, CCN2, CD99, CELF2, CES1, CHRDL1, COL11A1, COL15A1, CRNKL1, CYFIP2, DACH1, DDX3Y, DPT, EGR3, EIF1AY, F2RL1, GAS1, GCH1, GPNMB, GPX3, HAT1,
HPGD, HSPB8, IQGAP2, ITM2A, KCNE4, KCNMA1, KDM5D, LGALS3, LGALS3BP, LYZ, MAFB, MAFF, MCM3, MLPH, MSH6, OXCT1, PCNA, PLA2G2A, PLCB1, PLK2, POSTN, PRDX2, PRNP, PTGER4, PTN,
RARRES2, RBM15B, RGS1, RGS2, RPS4Y1, S100P, SELENOP, SERPINF1, SLC27A2, SLC38A1, SNRPB, SORBS1, SPARC, SPRY1, TCIM, THBS2, TRD, WLS
